Organism: Mus musculus
Source: Enrichr library TF-LOF Expression from GEO
Set type: genes differentially expressed after knockdown, knockout, mutation or overexpression of the named gene
Resource: http://www.ncbi.nlm.nih.gov/geo/

Up-regulated or higher (355):
1422426_AT, 1425584_X_AT, 1437612_AT, 1449780_AT, 1810019N24Rik, AA516748, AA517747, AA545222, AA591039, Abca2, Dcc, Abhd10, Acd, Ccr9, Acsm2, AF022856, Afp, Agap3, AI558108, Ak4, Akr1b7, Aldh1l1, Aloxe3, Amelx, Amot,
Anapc5, Ank1, Ankzf1, Ap1g1, Ap1s2, Apob, Atp6v1e2, Atp7b, AU040096, B3galt1, B4galnt2, B4galt2, BB336256, BC004065, BG066533, BG066610, BG066676, Bicd1, Bpifb5, C77609, C79130, C79832, C80871, Ca10, Ca8,
Casr, Cbx5, Ccdc90b, Ccl22, Ccsap, Cct6b, Cd5, Cdh15, Cdk5rap1, Cdsn, Cdx1, Cep41, Cep95, Ces4a, Chic2, Chrna6, Chrnd, Cln8, Cngb1, Cnn3, Cnppd1, Cnpy2, Cntfr, Cntnap2, Cntnap4,
Col4a4, Col9a3, Coq10a, Crkl, Crx, Ctsq, Cutc, Cwc27, Cyp11b2, Cyp2a12, Cyp2c38, Cyp3a25, D10Wsu159e, D7Ertd59e, D9Ertd26e, Dbndd1, Dcx, Ddx39a, Ddx3y, Dennd1b, Dffb, Crp, Dnah8, Dnajb5, Dpysl4,
Dtd1, Dtna, Dxo, Dync1i1, Dynlt4, Ebna1bp2, Ecd, Echdc1, Eed, Efnb2, Egfr, Eif2s2, Eif4g2, Elavl2, Elk4, Elovl5, Elp3, Enam, Epb41l1, Epb42, F2, Fadd, Fam76a, Fance, Fasl,
Fdxr, Fgf13, Fgfr4, Fmo3, Foxb1, Fpr-rs4, Gabre, Gas2, Gdpd3, Gh, Gja10, Gkn2, Gm2663, Gm3173, Gm9861, Gprin1, Grik5, Grin2b, Grin2d, Grm8, Gstm3, Gstm4, Gtpbp2, Has1, Hdc,
Hes7, Hipk2, Hnf1a, Hnrnpul1, Hoxa13, Htr5a, Ift172, Ift88, Igf1r, Igf2bp1, Igfbpl1, Igkv19-93, Igkv9-120, Ikbkb, Il12a, Ilf3, Inha, Ist1, Itch, Kap, Kcnc3, Kcnd2, Kcnip1, Kcnu1, Kif17,
Kif1a, Kif1b, Kif5c, Klf13, Klrc3, Krtap4-2, Lasp1, LOC100503793, LOC100504784, Lrrc46, Lypd8, Mab21l2, Macroh2a2, Macroh2a3, Mbd3l1, Med24, Mepce, Mier2, Mllt11, Mmp24, Mns1, Mob3b, Mok, Mrgpra3, Ms4a10,
Mtif2, Mttp, Mtx1, Myo15a, Mzt2, Nap1l2, Nap1l3, Napb, Ncam2, Ndufs4, Necab3, Neurog3, Nfatc2, Nfix, Nicn1, Nit1, Nkx2-5, Nkx6-1, Nmu, Nmur1, Nnt, Nobox, Nos1, Npr1, Npvf,
Npy6r, Nr1i2, Nr1i3, Nr2c2, Nr5a2, Nsg2, Ntm, Ntng2, Oas1h, Oaz1, Obox3, Obp2a, Odf4, Ofd1, Opn1sw, Oprk1, Oscar, Parvb, Pbld2, Pde6c, Pdrg1, Pdxdc1, Phf2, Phf7, Phgr1,
Pklr, Plcb1, Pmel, Pnliprp1, Pop5, Ppm1a, Ppp2r3c, Ppp6r2, Prl, Prok2, Prss3, Prss3b, Psmd7, Ptp4a3, Rad54l2, Rbm39, Rbpjl, Rdh1, Rdh14, Rfx3, Rin2, Rit2, Rln1, Rnase2a, Rnf2,
Rprd2, Rtbdn, Rtl8b, Sec23b, Semg1, Serpinb6c, Serpinb9b, Sfrp1, Sgcd, Sin3b, Slamf7, Slc22a19, Slc22a26, Slc25a30, Slc26a7, Slc35f4, Slc3a1, Slc5a7, Slc6a2, Slco1b2, Smim7, Smr2, Snhg11, Sox1, Sox3,
Spns1, Sprr2j-ps, Sprr2k, Src, Srpk3, Srr, Srrd, Sstr5, Stk32c, Sugp2, Svs5, Syf2, Synpr, Taf7l, Tbx5, Tceanc2, Tcstv6a, Tcte2, Tgfa, Timd2, Timeless, Tnfrsf8, Tomm7, Tox4, Tpo,
Trdmt1, Trim31, Trpc3, Trpm1, Trpm5, Tsga13, Tshr, Tubb4b, Tubg2, Tubgcp2, Ubb-ps, Umod, Upp2, Usp13, Usp47, Vmn1r41, Vmn2r49, Vps9d1, W45978, Wnt6, Wrn, Zan, Zbtb8os, Zdhhc2, Zdhhc8,
Zfp352, Zfp36l2, Zfp518b, Zfp644, Zp3

Down-regulated or lower (133):
1420227_AT, 1700120B22Rik, 2900097C17RIK, AA116459, AA267307, Ace2, Acvr1, AI661453, Mak, Alppl2, Anapc1, Ankrd28, Anxa13, Apex2, Arf1, Arl6ip5, Baiap2, BB203348, BB306828, Bdh1, BF658463, Btbd10, Btrc, C8b, Cacna2d2,
Cav2, Cavin1, Cbx1, Ccdc25, Ccl21b, Ccne1, Cd96, Cdc37l1, Cdk20, Cdkn2c, Chst3, Clock, Cmtr1, Cnbd2, Crnkl1, Crybb1, Cst3, Cst9, Cwc22, Defa-rs10, Defa24, E2f1, E2f8, Ebp, Eda,
Eps8l1, Erc1, Fbrs, Fbxw2, Fnbp1, Foxf2, Rufy3, GM19558, GM4694, H13, H2-Oa, Hes6, Il36rn, Inafm2, Itpa, Kcnq1, Kcnq2, Kif5a, Klk1b4, Krtap12-1, Krtap3-1, Lactb2, Lrrc57, Lsm14b, Macir,
Mapk10, Mbd1, Meig1, Memo1, Mgat4d, Mgme1, Mindy3, Mmab, Mocs1, Mrtfb, Pip, Musk, Mxd3, Myoz1, Nfs1, Olah, Orm2, Pard6g, Pcp2, Phospho2, Pigb, Pnpt1, Poc5, Pofut1, Ppp4r3b,
Ptch1, Ptpn5, Pygb, Rab5if, Rbck1, Recql, Rest, Rgs6, Sack1g, Serpina3k, Sftpa1, Slc17a1, Slc30a9, Snx11, Snx5, St3gal1, Stx6, Sval2, T, T25607, Tap1, Tgm2, Tirap, Tm9sf4, Tmem129,
Tmem260, Ubqln2, Uxs1, Vmn1r45, Xrn2, Zcchc3, Zfp706, Zfp960

Gene list: e2f1 21245101 mmtv-myc lof mouse gpl8321 gds4094
Study: GDS4094
